Topotecan (hydrochloride)_BT-474
Homo sapiens, Harmonizome dataset Tahoe Therapeutics Tahoe 100M Perturbation Atlas

Topotecan (hydrochloride) perturbation in BT-474 cell line (Tahoe Therapeutics)

Set type: drug perturbation
Association: gene-drug perturbation associations by differential expression of gene following drug perturbation
Measurement: gene expression by RNA-seq

Increased expression (100):
CEMIP, RNF19A, HSP90AA1, ITGA2, EXT1, HSP90AB1, RPS6KA3, MDM2, NAMPT, SET, PHLDB2, DUSP16, CD55, ACSS2, RAB22A, FTH1, VMP1, TOM1L1, ITGA3, HSPA8, CALM1, ABCC3, NPC1, TC2N, CLTC,
ABHD17C, YWHAZ, SRCIN1, BZW1, GSK3B, ARID5B, ITGB1, TSC22D2, HIF1A, PMEPA1, CDC42BPA, UGCG, ELL2, RICTOR, PPM1D, STAT3, TPM3, MYO1B, GPCPD1, PIK3R3, TNFAIP8, CAB39, ACSL3, GPRC5A, CALM2,
PABPC1, NCOA7, PLCB1, GLCCI1, B4GALT5, USP53, VAPA, IFNGR1, NPM1, CTNNB1, PI3, CEMIP2, DOCK5, PTPN1, ATP2B1, STARD3, SETX, TXNRD1, BCAR3, RGS6, PTPN12, CDH15, SERINC3, PSMD3, STK4,
OSMR, LMO7, EIF4G2, PPP1R9B, TRIM37, KCNK1, DDX5, S100A8, NIBAN2, CREB5, EIF4A2, CFB, DSPP, SDC4, NFKBIZ, UBE2QL1, PLEC, KDM7A, PPP4R1, MAP7, TFRC, TMSB4X, EIF4G1, FMNL2, FRMD6

Decreased expression (100):
CATSPERB, PTPRK, LPP, INTS6, THSD4, GAPDH, NDRG1, TRPS1, SHANK2, ACTG1, SMYD3, KMT2C, IL1RAPL2, ZBTB20, PBX1, RAD51B, CDK12, CCSER1, IFI6, GRB10, SP100, RARRES1, EXOC4, LIMCH1, LASP1,
RIMS2, PARP14, SAMD12, LARGE1, PARD3, DTNA, CEP250, PATJ, VCL, AGAP1, RPL35A, SBF2, RBM47, TBL1XR1, PLSCR2, ARID4B, SCD, IMMP2L, DNAH14, DDX60, NEBL, TNS3, SYNE2, PTMA, RPL37A,
NAALADL2, KRT86, PLEKHG4B, FNDC3B, BAZ1A, PRELID2, SERPINA3, FASN, PLSCR1, GMDS, SLC12A2, USO1, POTEF, AEBP2, ZMYND8, ANK3, ATP8B1, TBC1D8, ARIH1, ASCC3, DENND1A, STAT1, PDLIM5, CCND1, SMC4,
IFIH1, DDX60L, EIF2AK2, ARHGAP26, RPS3, BBX, PGK1, ASPH, ST8SIA6, ARHGEF38, ITPR1, HNRNPA2B1, STAU1, GBE1, BCAS3, HSPA5, GOLGB1, ENO1, RBPMS, GNB1, EFNA5, ASH1L, POLD3, ZNF207, GOLGA4
